Organism: Homo sapiens
Source: Enrichr library LINCS L1000 Chem Pert
Set type: genes differentially expressed after treatment with a drug or compound
Resource: https://clue.io/

Up-regulated or higher (62):
- AARS1 (alanyl-tRNA synthetase 1)
- ABHD4 (abhydrolase domain containing 4, N-acyl phospholipase B)
- ADM (adrenomedullin)
- AKR1B10 (aldo-keto reductase family 1 member B10)
- AKR1C1 (aldo-keto reductase family 1 member C1)
- AKR1C2 (aldo-keto reductase family 1 member C2)
- ALDH3A1 (aldehyde dehydrogenase 3 family member A1)
- ALDH3A2 (aldehyde dehydrogenase 3 family member A2)
- APBB2 (amyloid beta precursor protein binding family B member 2)
- AQP3 (aquaporin 3 (Gill blood group))
- ASNS (asparagine synthetase (glutamine-hydrolyzing))
- ATF4 (activating transcription factor 4)
- C6orf62 (chromosome 6 open reading frame 62)
- CALCOCO2 (calcium binding and coiled-coil domain 2)
- CTH (cystathionine gamma-lyase)
- DDIT4 (DNA damage inducible transcript 4)
- DDX3Y (DEAD-box helicase 3 Y-linked)
- DNAJB2 (DnaJ heat shock protein family (Hsp40) member B2)
- EFHD1 (EF-hand domain family member D1)
- EIF4EBP1 (eukaryotic translation initiation factor 4E binding protein 1)
- EPHX1 (epoxide hydrolase 1)
- ERP29 (endoplasmic reticulum protein 29)
- GARS1 (glycyl-tRNA synthetase 1)
- GJA1 (gap junction protein alpha 1)
- HERC6 (HECT and RLD domain containing E3 ubiquitin protein ligase family member 6)
- HMOX1 (heme oxygenase 1)
- IFIT1 (interferon induced protein with tetratricopeptide repeats 1)
- IGSF3 (immunoglobulin superfamily member 3)
- KLF9 (KLF transcription factor 9)
- LXN (latexin)
- MTHFD2 (methylenetetrahydrofolate dehydrogenase (NADP+ dependent) 2, methenyltetrahydrofolate cyclohydrolase)
- MX1 (MX dynamin like GTPase 1)
- NOTCH3 (notch receptor 3)
- NRCAM (neuronal cell adhesion molecule)
- NUPR1 (nuclear protein 1, transcriptional regulator)
- OAS1 (2'-5'-oligoadenylate synthetase 1)
- P3H2 (prolyl 3-hydroxylase 2)
- PCK2 (phosphoenolpyruvate carboxykinase 2, mitochondrial)
- PHGDH (phosphoglycerate dehydrogenase)
- PLK2 (polo like kinase 2)
- PSAT1 (phosphoserine aminotransferase 1)
- RPS4Y1 (ribosomal protein S4 Y-linked 1)
- RRAGD (Ras related GTP binding D)
- S100A8 (S100 calcium binding protein A8)
- S100A9 (S100 calcium binding protein A9)
- SERPINB1 (serpin family B member 1)
- SLC1A4 (solute carrier family 1 member 4)
- SLC25A14 (solute carrier family 25 member 14)
- SLC7A5 (solute carrier family 7 member 5)
- SPRR3 (small proline rich protein 3)
- SPRY1 (sprouty RTK signaling antagonist 1)
- TCF4 (transcription factor 4)
- TPD52L1 (TPD52 like 1)
- TRIB2 (tribbles pseudokinase 2)
- TSC22D3 (TSC22 domain family member 3)
- UCHL1 (ubiquitin C-terminal hydrolase L1)
- UGCG (UDP-glucose ceramide glucosyltransferase)
- UGDH (UDP-glucose 6-dehydrogenase)
- WARS1 (tryptophanyl-tRNA synthetase 1)
- XAF1 (XIAP associated factor 1)
- YPEL5 (yippee like 5)
- ZSCAN18 (zinc finger and SCAN domain containing 18)

Down-regulated or lower (34):
CCL20 CCN2 CCNE2 CGA COL14A1 COL1A2 COL9A3 CTNNAL1 CTSC CXCL8 DYNLT3 EBP FBN1 FLRT2 HAT1 IL17RB INSIG1 KCTD12 LDLR LGALS1 MARCKS MFNG NTRK2 PBK PMM2
PPIF PTGS2 RBM3 RGS2 SFRP1 SLC39A8 SOX9 SPARC TSPAN8

Gene list: LJP005 HT29 24H-neratinib-3.33
